CPC006 HCT116 6H-bx-795-10.0
Homo sapiens, Enrichr library LINCS L1000 Chem Pert

Set type: genes differentially expressed after treatment with a drug or compound
Resource: https://clue.io/

Up-regulated or higher (98):
AAGAB, ABLIM1, ACO2, ADH5, ADRA2A, ADRB3, AFF1, AGO2, AKAP13, AKR1C3, APEH, ARID5B, ATG9A, ATOSB, ATP2A3, ATP5F1D, ATXN10, B4GALT4, BCL10, BHLHE40, BLK, BLVRB, C6orf62, CALM1, CASKIN2,
CCDC22, CCKAR, CCNC, CCND3, CCNG2, CDK10, CDK5R1, CERS4, CHCHD7, CHML, CHRNA9, CLCNKB, COX7A2, CRBN, CREB1, CREB3L1, CRK, CSNK2A1, CTAGE11P, DAZAP2, DCAF11, DDX28, DHRS7, DKK3, DLEC1,
DMWD, DTNA, DUSP22, EIF4E, ELAVL1, ENDOU, EPAS1, ETF1, FTSJ1, GFAP, GPR75, GUF1, HAVCR1, HTR5A, IGFBP1, IL17RC, ING1, ITCH, ITGB4, KCND3, KCNH6, KCNMA1, LHCGR, MFSD1, NCR3,
NPRL2, NR0B2, NUP93, OR10J1, OSER1, PAX8, PKLR, PKP3, PPARG, RFC5, SHTN1, SMC1A, SMC3, SYK, TAF4, TALDO1, TANC2, TBC1D1, TM4SF1, TRIM13, XPNPEP2, ZNF768, ZNF83

Down-regulated or lower (67):
- SLC3A2 (solute carrier family 3 member 2)
- RADX (RPA1 related single stranded DNA binding protein, X-linked)
- AP3S2 (adaptor related protein complex 3 subunit sigma 2)
- CHST3 (carbohydrate sulfotransferase 3)
- DICER1 (dicer 1, ribonuclease III)
- CDC45 (cell division cycle 45)
- COL18A1 (collagen type XVIII alpha 1 chain)
- GTF2E2 (general transcription factor IIE subunit 2)
- RPL18 (ribosomal protein L18)
- HDAC6 (histone deacetylase 6)
- ZNF586 (zinc finger protein 586)
- ADAM23 (ADAM metallopeptidase domain 23)
- DSG2 (desmoglein 2)
- GRM4 (glutamate metabotropic receptor 4)
- SH3BP5 (SH3 domain binding protein 5)
- ACTL7A (actin like 7A)
- HCG4B (HLA complex group 4B)
- APLNR (apelin receptor)
- FBXW4P1 (F-box and WD repeat domain containing 4 pseudogene 1)
- CEBPB (CCAAT enhancer binding protein beta)
- BHMT (betaine--homocysteine S-methyltransferase)
- TRIB1 (tribbles pseudokinase 1)
- CHIC2 (cysteine rich hydrophobic domain 2)
- ITGB3 (integrin subunit beta 3)
- ABHD6 (abhydrolase domain containing 6, acylglycerol lipase)
- LHX2 (LIM homeobox 2)
- LGR4 (leucine rich repeat containing G protein-coupled receptor 4)
- ELF4 (E74 like ETS transcription factor 4)
- NPEPL1 (aminopeptidase like 1)
- ARSD (arylsulfatase D)
- FH (fumarate hydratase)
- CCR1 (C-C motif chemokine receptor 1)
- ACSBG1 (acyl-CoA synthetase bubblegum family member 1)
- CENPS (centromere protein S)
- OXCT1 (3-oxoacid CoA-transferase 1)
- IGF2R (insulin like growth factor 2 receptor)
- NPPB (natriuretic peptide B)
- RNASEH2A (ribonuclease H2 subunit A)
- AQP5 (aquaporin 5)
- ADAMTS6 (ADAM metallopeptidase with thrombospondin type 1 motif 6)
- EPAS1 (endothelial PAS domain protein 1)
- BATF (basic leucine zipper ATF-like transcription factor)
- CAPZB (capping actin protein of muscle Z-line subunit beta)
- HPRT1 (hypoxanthine phosphoribosyltransferase 1)
- C22orf31 (chromosome 22 open reading frame 31)
- FOXG1 (forkhead box G1)
- PPP1R14B (protein phosphatase 1 regulatory inhibitor subunit 14B)
- SSTR3 (somatostatin receptor 3)
- COCH (cochlin)
- AKR1C1 (aldo-keto reductase family 1 member C1)
- CASP6 (caspase 6)
- CCR9 (C-C motif chemokine receptor 9)
- EFCAB11 (EF-hand calcium binding domain 11)
- TIAM1 (TIAM Rac1 associated GEF 1)
- PRR16 (proline rich 16)
- ALX3 (ALX homeobox 3)
- ATRX (ATRX chromatin remodeler)
- CA4 (carbonic anhydrase 4)
- AP1M2 (adaptor related protein complex 1 subunit mu 2)
- CCL19 (C-C motif chemokine ligand 19)
- GNAS (GNAS complex locus)
- NPAS2 (neuronal PAS domain protein 2)
- PLXNA1 (plexin A1)
- FASTKD2 (FASTK mitochondrial RNA regulator 2)
- GABRR2 (gamma-aminobutyric acid type A receptor subunit rho2)
- PSG3 (pregnancy specific beta-1-glycoprotein 3)
- KCNK15 (potassium two pore domain channel subfamily K member 15)
